Organism: Homo sapiens
Source: Harmonizome dataset LINCS L1000 CMAP Signatures of Differentially Expressed Genes for Small Molecules
Set type: small molecule perturbation
Association: gene-small molecule associations by differential expression of gene following small molecule perturbation
Measurement: gene expression by L1000 assay

Increased expression (167):
1060P11.3, AAMDC, ACAA1, ACO1, ADAM28, ADD3, AHCYL2, AKAP12, AKR1C3, ALAS1, AREG, ARHGAP29, ARMCX2, ASMTL, ATP1B1, ATP2B1, BLVRB, BNIP3L, C1orf115, CAMK2N1, CCDC28A, CD55, CDKN1A, CEACAM6, CGRRF1,
CHI3L1, CITED2, CLDN10, CPB1, CPD, CPNE3, CREG1, CTR9, CYB5R1, DDIT4, DHCR7, DHRS2, DRC9, DUSP10, DYNLT1, ECI2, EDN3, EPHX1, EZR, F2RL1, FAM117A, FCGBP, FKBP1B, FOLR1, FOS,
FOXO4, FTH1, FUCA1, G6PD, GALC, GATM, GLRX, GOLGA7, GPX3, GRN, H1-0, H1-2, H3C10, HEBP1, HECA, HLTF, HMGCS1, HMOX1, HPCAL1, HSPA1A, IDI1, IER3, IER5, IFT57, ITGA3,
ITGB1, ITM2A, JPT1, JUN, LGALS1, LPIN1, LTA4H, MAP1LC3B, MCOLN1, MGLL, MGST3, MICAL2, MKNK1, MLF1, MPZL1, MSMO1, MVP, MXRA7, NEU1, NFIL3, NIT1, NOSIP, NPC1, NQO1, NQO2,
NR4A2, OSBPL3, PALLD, PAPSS2, PDGFC, PEG10, PHLDA2, PLA2G15, PLAAT4, PLIN2, PLS1, POLB, POLR2L, POPDC3, PRKACA, PRKACB, PRKAR2B, PRSS3, PTP4A1, PTPN1, RAB11FIP1, RAD9A, RARRES1, RBKS, RBP1,
RETSAT, RGS2, RIOK3, RPS4Y1, RPS6KA2, RRAGA, SAT1, SCPEP1, SELENOP, SEMA3A, SERPINB9, SERPINE2, SF3B5, SGK1, SH3BP5, SLC1A1, SLC46A3, SLC4A4, SLC9A6, SMURF2, SOX9, SPINK2, STC1, STXBP1, TBPL1,
TFDP2, TFPI, TKTL1, TMEM41B, TNFSF4, TNNT1, TOB1, TSC22D3, TSPAN13, TSPAN7, TSPYL5, TUBB2A, VAMP3, VASH2, VCL, VWA5A, WIPI1

Decreased expression (98):
HDGF, S100A1, TIMM13, FXYD5, GRB14, BDH1, KEAP1, NUDT15, C1QBP, CST7, NOP16, TLCD3A, EIF4A1, ATF5, AKAP8, NID1, TUBB6, ENPP2, ELF1, ADI1, MYC, GPNMB, LY6E, SET, GUCY1A1,
AZU1, BEX1, SPRY2, CYC1, COCH, PKP4, HAPLN1, ALDH5A1, MARCKS, NSMAF, ANP32A, CDKN1B, NETO2, ELANE, SUV39H1, SCUBE2, TYMS, CD200, LPL, KRT5, SINHCAF, KRT13, RRS1, MAPKAPK3, EIF5A,
CD24, KRT14, HOXA10, MYB, NUDT4, APOD, GSAP, EVL, TF, MBP, CES1, MRPS2, ZMYND8, ZBTB1, NMI, ANP32B, NR2F6, GRWD1, TNS3, SDC2, ST6GAL1, PUF60, CCL2, REPIN1, IGHM,
PODXL, XBP1, ADGRG6, AMOTL2, GSTO1, GPX2, C2CD2, PGAM1, C6orf62, PLK1, KRT15, HNRNPDL, JADE2, PIEZO2, ECPAS, RCN1, PRTN3, DKC1, USP22, TMEM87A, CTPS1, DENND2D, EMG1

Set: BRD-K69840642_HDAC6 inhibitor ISOX_U937_6.0_h_10.0_um
